Perturbed factor: Eed (DataSet_11_258)
Species: Mus musculus
Database: KnockTF
Method: differential expression after knockdown or knockout of a transcription factor or cofactor; direction is not given

Most changed genes, in the source's order (500):
Nkx2-5, Hoxb13, Hand2, Hoxc13, Gh, Hoxc11, Hoxa10, Hoxc12, Hoxa6, Hoxd10, Hoxc10, Cdkn2a, Hoxa11, Hoxb6, Hoxa13, Hoxb7, Hoxd13, Hoxd4, Hoxa9, Hoxa2, Hoxd9, Hoxb5, Hoxc6, Hoxb8, Lbx1,
Hoxd8, En2, Hoxa7, Hoxa5, Hoxc8, Pou4f2, Hoxa3, Mnx1, Evx2, Ugt2a1, Hoxd3, Hand1, Hoxa4, Hoxb2, Tlx1, Hoxb3, Hoxc4, Acsm4, Fmo6, Esx1, Foxd4, Hoxc9, Hoxd11, Vax2, Foxa2,
Tlx3, Lamp5, Tbx5, Ghrhr, Shbg, Tshb, Slc6a5, Lypd8, Tmprss11f, Dmbx1, Gm2042, Cdkn2b, Pax2, Or6k6, Pax8, Cnpy1, Cga, Hoxb9, Nkx2-6, Hoxc5, Amelx, Hoxb4, Cryba2, Lhx4, Hes3,
Slco6d1, Gm53, Lrtm1, Ghsr, Atoh1, Slc30a3, S100z, Fev, En1, Wfdc11, Miox, Cxcl13, Phox2b, Tmprss4, Nkx3-1, Gnat3, Rbmxl2, Cphx1, Prph2, Hmx1, Psg21, Tal1, Or51s1, Tmem171, Fbxw13,
Kng2, Ugt1a2, Sel1l2, Pou4f3, Mup9, Oaz1-ps, Vip, Krt6a, Ros1, Runx3, Hnf4a, S100a5, Tcstv5a, Krtap5-5, Oas1f, Iqcf3, Or52b1, Evx1, Nkx3-2, Gata4, Foxa1, Acsm1, Fbxw21, Neurod6, Inhba,
Hoxd1, Gfra3, Lhx3, Pax1, Obscn, Cyp2g1, Iapp, Ttc22, Sowahd, Wnt1, Gata3, Pax5, Tcl1, Csn1s1, Drgx, Akr1c18, Gpr119, Ugt2b36, Cdx2, Zar1l, Smok2a, Ffar4, Mrgpra6, Ferd3l, Scgb1b2,
BC048562, Skor2, Spata31e4, Vmn1r85, Gcg, Fgf4, Sult1e1, Ctrb1, Satb2, Il10, Lrrc72, Or9a4, Gpr17, Eda2r, Gucy1b2, Pitx2, Tspy-ps, Glra1, Sh2d1b2, Ltk, Prss44, Gfi1, Mab21l2, Vmn2r5, Serpina3n,
Omt2b, Pcdhb1, Ankrd22, Barx1, Or4f61, Rfpl4b, Elane, Cidec, Mrgprd, Cyp2c66, Tac2, Scgb1a1, AF067063, Otop3, Sit1, Gstm3, Or6s1, Tiam2, Nkx2-9, Sdr16c5, Krt73, Ly6g6e, Cyp7a1, Phox2a, Tas1r2,
Krt76, Pramel3b, Prss16, Duxf4, Krt23, Barhl1, Lao1, Gsdmc3, Ceacam9, Dppa4, Smok3a, Mmp20, Ccr6, Uox, Calhm1, Sla, Hoxa1, Mup14, Klf14, Adh4, Slc22a22, Brs3, C1ql4, Atp8b4, Vmn1r30,
Nat8, Mc4r, Gm136, Itih3, Apoa4, Pou4f1, Rnf207, AA543401, Nkx1-2, Mslnl, Ttc24, Vmn2r82, Agr3, Sult1c1, Lhx6, Tmem92, Pramel3d, Pramel3e, Ddo, Duox2, Dpt, Gata3un, Ifna14, Zar1, Sim2,
Ankrd60, Hpd, Htr3b, Gm5150, Cplx4, Clps, Nts, Gpr101, Gata3os, Tcf21, 1700029H14Rik, Sln, 2300002M23Rik, Ush1g, Gcgr, Gm11545, Frmd7, Smr3a, Krt82, 4933405O20Rik, Gm20854, Hspb3, Spata31d1c, Zyg11a, Folh1,
Dio1, Fgf6, Tff2, Xlr3c, Vmn2r85, Dlx4, Nxph2, Prss32, Neurod2, Tmprss3, Tal2, Defb1, Serpinb6e, Pamr1, Srd5a2, Scgb2b23-ps, Adam18, Ddx43, Cntnap3, Cd209a, Or10g6, Gdf15, Crybb2, H2-Q2, Rtp2,
Or55b4, Gucy2f, Aldh1a3, Ibsp, Cyp2ab1, Ppm1n, Sdr9c7, Gipr, Actl7b, Col14a1, Lgi3, Or6ae1, Ppp1r3a, Or13a20, Gm4792, Cyp17a1, Defb15, Mug3-ps, Slc22a28, Pnma5, Mcpt9, Otop2, Clec4f, Frem3, Hsf4,
Gfap, Skor1, Cldn18, Lmod3, Bpifb9a, Cryga, Npw, Klhl33, Pdcl2, Bhmt, Myh1, Nms, Ankrd63, Or4d11, Snhg11, Mpped1, A730018C14Rik, Six6, Guca2b, Onecut1, Taar2, Slc25a34, BC049352, C1qtnf3, Glyatl3,
Cxcl2, Fut1, Tbx20, Gm6623, Adrb3, Got1l1, Kcna7, Rbmyf8, Or8g36, Aqp4, Mrgprx2, Myoz3, Pnmt, 4921509C19Rik, Mefv, Or2i1, Gpr174, Nccrp1, Calcr, Vmn2r81, Gm10787, Plekhg6, Rad21l, Chst4, Sycp1,
Xkr9, Gm13272, Clec2g, Gsc2, Plk5, Kcnk18, Ssxb2, Sly, Gm13286, Mbl2, Olig3, Klk1b26, Colq, Tnxb, Ceacam15, Slc9a3, Ccl20, Klk5, Vmn2r3, Krt2, BB014433, Sytl5, Tnfsf8, Pou1f1, Cdh16,
Opalin, Onecut2, 4930447C04Rik, Fgf1, Spmip9, Lyg1, Lce1m, Saa3, Krtap7-1, Ces1e, Tnn, Gm21943, Smok2b, Ccl21b, Or11g1, Isl2, Cfc1, D830013O20Rik, 4930470P17Rik, Prss46, Defb30, Slc25a18, Tap1, Or52d3, Cldn19,
Gm839, Nkx6-1, Odf4, Sprr1a, Apoc4, Eomes, Slc30a8, Lmx1b, Irx2, Gsta1, Dcpp1, Il13, Agxt, Or10d5j, Adam20, Vmn1r51, Cd2, Duoxa2, Arl4d, Foxg1, Nkx2-4, Foxe3, B020004C17Rik, Lypd5, Nox3,
Or4a80, Otop1, Nkx2-3, Asic4, Ramp1, Ephx1, Tbx22, Bcl2l10, Gm13276, Crnn, 3110039M20Rik, Gpha2, Tex24, Timp4, Or4k52, Gm20816, 4933401B06Rik, Hsd3b4, Upk2, Or6c203, Gm15881, Prl8a9, Slc2a7, Gja3, Ripply1,
Ngp, Rspo4, Nme8, Cartpt, Defb45, Vstm2l, Sstr5, Akr1c20, Serpinb10, Prelp, Slc17a3, Nkx2-2, Ifnlr1, Fcnb, Serpinb11, Sncg, Abra, Arl14epl, Fam47e, Gsdmc, Osr2, Rhox3c, Agxt2, Gcm2, Alox12e
